CPC014 NPC 24H-l-6307-10.0
Homo sapiens, Enrichr library LINCS L1000 Chem Pert

Set type: genes differentially expressed after treatment with a drug or compound
Resource: https://clue.io/

Up-regulated or higher (88):
- PRKX (protein kinase cAMP-dependent X-linked catalytic subunit)
- SMARCC1 (SWI/SNF related BAF chromatin remodeling complex subunit C1)
- ADCYAP1 (adenylate cyclase activating polypeptide 1)
- LEPR (leptin receptor)
- NFKB2 (nuclear factor kappa B subunit 2)
- PTMA (prothymosin alpha)
- MFSD1 (major facilitator superfamily domain containing 1)
- NRXN2 (neurexin 2)
- CRYGB (crystallin gamma B)
- LTBR (lymphotoxin beta receptor)
- APAF1 (apoptotic peptidase activating factor 1)
- ADD3 (adducin 3)
- MSX1 (msh homeobox 1)
- FMO5 (flavin containing dimethylaniline monoxygenase 5)
- CD24 (CD24 molecule)
- TNFRSF11B (TNF receptor superfamily member 11b)
- RASGRF1 (Ras protein specific guanine nucleotide releasing factor 1)
- KIAA0894
- CTF1 (cardiotrophin 1)
- ZZEF1 (zinc finger ZZ-type and EF-hand domain containing 1)
- DMWD (DM1 locus, WD repeat containing)
- MMP1 (matrix metallopeptidase 1)
- FRZB (frizzled related protein)
- CEP164 (centrosomal protein 164)
- MLN (motilin)
- GJD2 (gap junction protein delta 2)
- MTCL1 (microtubule crosslinking factor 1)
- AKAP13 (A-kinase anchoring protein 13)
- CEBPD (CCAAT enhancer binding protein delta)
- ALOX5AP (arachidonate 5-lipoxygenase activating protein)
- PTH (parathyroid hormone)
- PIGB (phosphatidylinositol glycan anchor biosynthesis class B)
- RNF167 (ring finger protein 167)
- TAPBPL (TAP binding protein like)
- CHRNA4 (cholinergic receptor nicotinic alpha 4 subunit)
- KIF22 (kinesin family member 22)
- NRTN (neurturin)
- COPZ1 (coat protein complex I subunit zeta 1)
- GNB1L (G protein subunit beta 1 like)
- COL19A1 (collagen type XIX alpha 1 chain)
- LMO4 (LIM domain only 4)
- TLL2 (tolloid like 2)
- BTF3P11 (basic transcription factor 3 pseudogene 11)
- ZRSR2 (zinc finger CCCH-type, RNA binding motif and serine/arginine rich 2)
- AOX1 (aldehyde oxidase 1)
- GFAP (glial fibrillary acidic protein)
- ASRGL1 (asparaginase and isoaspartyl peptidase 1)
- GNL3L (G protein nucleolar 3 like)
- BAHCC1 (BAH domain and coiled-coil containing 1)
- ZSCAN12 (zinc finger and SCAN domain containing 12)
- GUF1 (GTP binding elongation factor GUF1)
- ZNF93 (zinc finger protein 93)
- GTF2H2B (general transcription factor IIH subunit 2B (pseudogene))
- AGPAT1 (1-acylglycerol-3-phosphate O-acyltransferase 1)
- ZYX (zyxin)
- PTPRC (protein tyrosine phosphatase receptor type C)
- MVB12B (multivesicular body subunit 12B)
- DICER1 (dicer 1, ribonuclease III)
- LIMCH1 (LIM and calponin homology domains 1)
- TBC1D1 (TBC1 domain family member 1)
- ATXN10 (ataxin 10)
- CACNA1G (calcium voltage-gated channel subunit alpha1 G)
- CBLL1 (Cbl proto-oncogene like 1)
- AHCYL2 (adenosylhomocysteinase like 2)
- CRELD2 (CRELD disulfide isomerase 2)
- CCDC15 (coiled-coil domain containing 15)
- CXCR4 (C-X-C motif chemokine receptor 4)
- NR2E3 (nuclear receptor subfamily 2 group E member 3)
- EHD1 (EH domain containing 1)
- LHX1 (LIM homeobox 1)
- NRP1 (neuropilin 1)
- NR4A2 (nuclear receptor subfamily 4 group A member 2)
- CDKN1B (cyclin dependent kinase inhibitor 1B)
- ETF1 (eukaryotic translation termination factor 1)
- AP3S2 (adaptor related protein complex 3 subunit sigma 2)
- DENND2D (DENN domain containing 2D)
- TCP10L3 (t-complex 10 like 3 (pseudogene))
- ATP6V0E1 (ATPase H+ transporting V0 subunit e1)
- TCP11L1 (t-complex 11 like 1)
- CACNA1H (calcium voltage-gated channel subunit alpha1 H)
- BEX4 (brain expressed X-linked 4)
- ACTL7A (actin like 7A)
- EYA2 (EYA transcriptional coactivator and phosphatase 2)
- TOR1AIP1 (torsin 1A interacting protein 1)
- CTRB2 (chymotrypsinogen B2)
- CST6 (cystatin E/M)
- LOC100508797
- NRSN2 (neurensin 2)

Down-regulated or lower (109):
HNRNPH2, STAT5B, TIMM17B, GNL3LP1, IGFBP1, IFNA2, HSD17B12, FN1, GDPD5, CHCHD7, DDX49, HBB, BLCAP, ABHD6, ALPG, ADAM23, DSP, CCR9, CPNE6, ANKRD49, HHLA1, DEGS1, CCN2, CAPRIN1, PPID,
GTPBP4, EGFR, CYP1A1, LAGE3, NUSAP1, DOP1A, CHML, FAM153A, CYP2D6, LRRC15, OXA1L, POP4, CHRNA5, EPN1, TEDC2, DLGAP1, AKAP13, CHD7, GAPVD1, ITFG2, C2CD2, ADCY2, ACKR4, ARHGAP33, HNRNPL,
ATXN2L, TSPAN3, GALE, HFE, ADSS2, IQGAP1, CCNC, CEP68, FAM149B1, HOXA5, CHD3, CD7, FAM162A, HAGH, HES1, CALM1, CDKN2D, AMZ2, FAM215A, PCMT1, ADCK2, ARHGAP35, DHRS2, EPM2AIP1, ADARB1,
GFPT2, AMACR, SBSPON, ACTN4, GMNN, DBP, HDLBP, NOP14-AS1, GAS2, ELP3, CLN8, ELK4, DCUN1D4, AKT1, EED, LSR, BHLHE40, BECN1, ADCY1, CENPN, AMPD1, CSNK1G1, EIF5A, BID, CD320,
APBB2, BAHD1, ALDH4A1, IGFBP2, FKBP14, MYL9, KIFBP, FAM163A, ALX3
